Organism: Homo sapiens
Source: Enrichr library HDSigDB Human 2021
Set type: gene signatures collected for Huntington's disease research
Resource: https://www.hdinhd.org/

Genes (16):
MME FAM81B CALB1 PDYN NDST3 CHRNA2 CRLF1 GPR88 GPR6 MYO15A SLIT3 GALNT14 PENK SLC13A4 SNX20 TTR

Gene set: Markers Of Globus Pallidus, External Segment In Globus Pallidus PMID22996553
Study: PMID:22996553
